Organism: Homo sapiens
Source: Harmonizome dataset LINCS L1000 CMAP CRISPR Knockout Consensus Signatures
Set type: gene perturbation
Association: gene-gene associations by differential expression of gene A following perturbation of gene B
Measurement: gene expression by L1000 assay

Increased expression (250):
ISG15, IFIT1, AQP3, MBOAT7, IFI27, PPP1R15A, EMX2, IFI44L, TNNT1, CD58, MX1, RAI14, IFI6, NPIPB3, PODXL, SRC, MNAT1, RAB11FIP1, SLC47A1, OAS2, IFI44, OAS1, HMGA1, LAMP3, SPATS2L,
BAMBI, RPS4Y1, CREB3L1, IRF7, PDZK1IP1, S100A7, IFIT3, TACSTD2, DKK3, INAVA, SIK1, IFITM1, EAF2, ARMCX1, ECM1, THBS1, MMP10, RTN2, SERPINB6, DACH1, TBC1D8, SEMA3B, TFPI2, ISG20, HERC6,
CEMIP, LPCAT1, OAS3, DLK1, MDK, NEU1, MX2, TOX3, IER5, MVP, KLF6, MEF2C, EIF5A, TNNC1, RNASET2, SHC1, HSPA1A, PIP5K1B, IL6R, DNAJC12, SLC1A5, PADI2, BAG3, ACE2, PLAT,
RIGI, MAST4, STX3, PKM, AGRN, TXNDC9, SERPINH1, AKR1B1, FST, PYCARD, MAL, COG7, GUSBP3, FOSB, TSPAN1, RNF167, TNNI1, AP1S2, TEX10, NPEPL1, GCNT3, NEDD9, NXN, ACTA1, CYBA,
UBE2L6, CHAC1, GUCY2C, PSAP, CHMP5, SLC44A4, HDAC9, GPRC5A, RFC2, GPX1, BBLN, H2AC25, SELENOW, TNIP1, LGALS13, GALNT14, CASP2, USP18, RHOBTB1, MISP, TMEM14B, SMAD3, ABCG2, IFIH1, RGS10,
SCNN1B, RPS6KA1, SEL1L3, MED6, MSMB, TUBB2A, HOMER3, GYPC, FLRT3, NPAS2, ACP5, EZR, VAMP8, GRB7, BIRC2, CRYM, NUP210, UGCG, ALDH3B1, RSAD2, COG2, SLC6A14, ITM2C, TNNC2, ATP8B1,
TCEAL9, DGKZ, LGALS3, PTHLH, PCSK1N, AKAP8L, LGALS2, RALA, FOSL2, HPRT1, PLK2, FZD10, FABP7, DHRS9, WIF1, DUSP5, ZDHHC11, RND1, LGALS9, RRS1, CAPN3, ATF4, TCIM, COL2A1, SLC25A6,
POLR1D, SH2B2, NVL, MUC5B, SDC1, KRT20, MYL1, KRT13, BPHL, TRMT2B, S100A14, PITPNC1, GPR137B, CLTB, RRAD, TRIM16, QPRT, TRIM38, BAX, SLC7A11, TSPAN12, ZNF551, MYL11, SMPX, TNFRSF17,
SCAND1, FGFR1, GJA1, COPS7A, LGALS1, CTSH, ABCG1, TPM2, SCGB2A1, ATXN1, TPI1, ARMC9, TUFT1, OXA1L, SMS, CD9, LRP4, MRPL23, RAPGEFL1, CXCL14, YPEL5, HERC5, CYP24A1, GUK1, MYLIP,
IFI35, SELE, NARF, FOLR1, REL, LYPD1, DENND2B, CKM, APBB1IP, AOC1, HSPA6, MELK, HAL, FXYD3, NQO1, TMEM160, CASP10, ATP2A1, ELF3, RAMP1, CDK18, TADA2A, CASP7, GRN, CD59

Decreased expression (249):
CHI3L1, SELENOP, UAP1, ALB, CD163, GOLM1, CD14, IGFBP5, CXCL9, MMP9, GNAS, SERPINE2, ALOX5, F13A1, C1QB, ACSL1, CCL4, CPE, DNAJA3, RTN1, ABAT, MAGEA3, SLC39A14, C1QA, C1R,
TNC, CCL19, MMP2, HEATR1, MGP, LTF, NIT1, G0S2, ANXA3, EIF4G1, CPS1, ITIH3, GRIA2, UGT2B28, CSF2RB, ZMIZ1, GABRE, PAFAH1B1, PLOD2, BTBD3, ANO1, RUFY3, CD320, TMT1A, SERPING1,
CP, VSIG4, COL6A1, MAFB, FMO3, AZGP1, APMAP, VTCN1, APOA2, DSP, GBA1LP, PSD3, F3, DPYSL3, IQGAP2, CYP2E1, MPPED2, ANPEP, EPB41L4B, CPT1A, GAL, C1S, ARB2A, OLFM4, CHPT1,
CDO1, COL6A2, HSD17B4, MT1M, FPR1, ZBTB16, LEPR, FGG, APOB, ENPP4, CYP2C8, ISLR, XYLT1, FCGR2A, VAMP1, SPARCL1, LEF1, TMSB15A, ADIRF, SC5D, CSGALNACT1, CSRP1, S100A4, POLR2D, PRKD3,
LECT2, CYP4F3, C3AR1, GYG1, SERPINA7, HHEX, TIMP1, TCN1, CCL18, AHSG, PCDH9, SLCO2B1, ORM1, FUCA1, SLCO4A1, ASPN, MAGEA12, ELP1, SDC2, SYBU, ASPH, TMEM176B, SLCO1B3, UBL3, SERPINF1,
MS4A4A, PIK3R1, SUB1, SOBP, SLBP, LAMA4, IGFBP1, PCOLCE, SOX11, H1-0, HSD11B1, MAF, SIRT3, CENPE, HMGCS2, ABHD3, FGA, FCER1G, MFAP5, PTGIS, GLUD1, ZCCHC24, CENPC, PLIN1, ADH1A,
TTR, MAK16, ITGBL1, AQP9, PCDH17, CD209, KIF20A, APOA1, SIDT2, ZNF281, CXCL10, ALDH1A3, CYP1B1, PPARG, PRF1, ATP6V0E2, NKX3-1, CADPS2, RTN3, GZMK, SLC25A15, RAD23B, SORD, ESYT1, SLC46A3,
PON1, PDE8B, GSTM3, TPD52L1, SERPINA4, AFG2B, SLIT2, PMP22, AFM, CSAD, F5, RPIA, TWIST1, CEACAM8, SMARCA1, PPIC, HMGB1, RFC5, FGB, CFI, UBE4A, DEFA4, LRIG1, PPP3CA, STC2,
ST6GAL1, SLC1A3, DIXDC1, PLA2G2A, HPX, PIP, CRISPLD2, LYZ, MCCC2, AUTS2, CCDC92, A2M, INSR, RNF130, TIMP3, ARG1, SORL1, SERPINC1, ITIH1, POSTN, SLC24A3, EMP3, WIPF1, NUP107, NOTCH2,
SNX10, GAS1, TARP, C6, WDR19, CPD, TBC1D16, GZMA, SYT11, KANK2, KLF7, CLU, VCAM1, GRB14, ISL1, TFR2, GNMT, FOXO1, KLF9, WWC3, TRPS1, STEAP3, CRP, CPQ

Gene set: PAPSS2
3'-phosphoadenosine 5'-phosphosulfate synthase 2. Sulfation is a common modification of endogenous (lipids, proteins, and carbohydrates) and exogenous (xenobiotics and drugs) compounds. In mammals, the sulfate source is 3'-phosphoadenosine 5'-phosphosulfate (PAPS), created from ATP and inorganic sulfate. Two different tissue isoforms encoded by different genes synthesize PAPS. This gene encodes one of the two PAPS synthetases. Defects in this gene cause the Pakistani type of spondyloepimetaphyseal dysplasia. Two alternatively spliced transcript variants that encode different isoforms have been described for this gene. [provided by RefSeq, Jul 2008] (NCBI Entrez Gene Database, 9060)
Link: https://ncbi.nlm.nih.gov/gene/9060
